GSE148657_3_v_0_cd44_human
Homo sapiens, Harmonizome dataset RummaGEO Gene Perturbation Signatures

cd44 wt mda mb 231 rep cell line breast cancer status wild type vs cd44 ko mda mb 231 rep cell line breast cancer status knockout (RummaGEO, )

Study: GSE148657
Link: https://rummageo.com/term-search?q=GSE148657
Set type: gene perturbation
Association: gene-gene perturbation associations by differential expression of genes across RNA-seq samples from NCBI GEO
Measurement: gene expression by RNA-seq

Increased expression (374):
CRCP KRT81 LCTL PEAK1 LRRCC1 UACA SSX2 PARD3 COL27A1 LAMB1 DNMT3A ZNF22 HHIP SEMA3D E2F5 ADIRF STK17A SCOC KRT86 CRABP2 TNNC1 NOG TLR6 SEMA7A TSPAN3
MDK ZP3 WAC GSDME CELF4 PDE8B LINGO2 SLFN13 AEN PRMT2IP SEPTIN6 BMERB1 SYNM MTSS2 CCNA2 SAMSN1 HNRNPA2B1 ASF1B GUCY1A2 TEX35 CTRL MEX3A TRAF3 WASF3 BACE1
SERPINB10 KLHL25 IRAK3 AK1 FMN2 MCAM ZNF618 ANK3 GPAT2 ITGB8 WDR7 C1orf115 TICRR DPF3 PAQR5 HIVEP3 DDX24 HOMER2 KIAA1217 ALDH1A3 ZFR2 CNIH2 ZNF592 ZNF418 TPGS2
MPP4 TGFBI NUP188 GUCY1B1 VCP SEPHS1 GATA3 RUNX2 KDR NUP62 PRSS12 CALM1 SSX2B PDE8A AURKAIP1 VIM HSD11B1 TBX3 HEXA ETFA RTKN2 RNASE1 SET EEF1A2 EPHB2
PRTFDC1 GZMM THBS1 CREB3L1 GRK5 TMEM248 FECH HSPA14 ANKRD30A HDGFL3 HTR1F INHBA ZNF728 MORF4L1 CKB SELENOS GSTM1 LPXN APCDD1L NPAS2 ATP8B1 MTA1 LPL ZMIZ1 TMEM244
CENPU PTPN9 TLCD4 HMSD CCDC6 YME1L1 NEIL3 XYLB PIP4K2A COMMD3-BMI1 MYBL2 ZNRF2 STAC2 SPTBN5 WDR73 ATP13A2 IGSF3 POLD1 TBC1D13 CNTN1 TIE1 ZWINT PPP1R1B CAMK2N1 ZFPM2
CUL2 PRKACB CHST11 COL13A1 CNKSR2 CYCS ZNF362 GMNN LRAT FBLIM1 KRT83 S1PR5 FMNL3 CNDP2 RIPK2 SEMA6B TGM2 TMEM71 TAF3 HYI PMAIP1 LRRC49 RFPL4AL1 ARHGAP6 NAV1
LYPD6 ARPIN-AP3S2 DLK2 FST CD96 MYRF ANKRD26 NDC80 HOXB8 APBB1IP HMG20A NUDT5 TTC8 XKR9 ADAP1 NMT2 CSK NGFR SERPINB2 MCUB CRADD MASTL NTN1 MFAP2 HSD3B1
ZNF827 SERPINB7 AKAP12 SSX3 ERCC2 ADGRB2 FAM171A1 TCEA3 MYH13 TPST1 RAB13 FOXA1 C1QTNF1 RASSF2 ZFAND6 MRC2 NRP1 PAGE5 NES RBM3 PIK3CG TXNL1 THNSL1 GCSAML RNF182
RPL30 GNG11 TSPAN13 BTBD1 ONECUT2 ARID5B ARMCX2 CRTC3 RAB18 ADAM19 RTTN PMEPA1 PEX6 PKN3 TRHDE PRC1 SEC11A LDB2 RPLP1 AMELX CSPG4 GALNT6 KIF7 CORO2B LRIG1
WFS1 ARK2N INTS8 CREM MAPK14 CD22 NOTCH3 ECI2 ZFYVE21 ATP5F1C KDSR UBE2Q2 HIRIP3 CDK1 SHTN1 ADAMTS6 RRAGD CNN3 AMIGO2 MIOS HACD1 TSPAN14 PLA2G4A PHACTR1 CATSPERG
CABLES1 ZBED3 CBX3 TFPI2 SHANK3 COL5A1 MARK3 F2RL3 PTPN22 LYPD1 TYMS PLPP4 BST2 CCDC69 C2CD4C PLCG1 ABHD4 ARL10 RBM24 SGPP2 PITPNM2 MXRA8 LPCAT2 AHRR BICC1
TLE4 ZDHHC4 CCZ1B SYT1 DNAAF5 DHTKD1 ASAP3 GPNMB LGR5 SERAC1 KDELR2 GLIPR1 MCM10 TMEM158 DNA2 MMP16 CDC123 SATB1 KIF23 ARHGAP22 DOCK2 ZNF316 CCT6A ATP5F1A GUSB
ZHX2 LAPTM5 COL4A2 RAMP1 RHOJ HMGB2 NDRG2 SLITRK5 PARG FANCI PTER CISD1 DSE HNRNPF SCARF1 PLPP2 RSU1 SPHK1 ZNF516 TLE2 NARS1 ULK2 PRXL2A CLEC1B KIRREL3
ANP32A ENAM BMS1 OTUD1 MFSD1 XAGE1A PTN TMPRSS15 WASHC2A SYBU TSPAN9 ADO FRMD4A PKM LAPTM4B ZNF488 CCNY PRRX1 CDK2AP1 KANK2 TMEM14C TNFRSF19 EFL1 COA8

Decreased expression (403):
BATF, ANXA1, FAM241B, PWWP3B, LPAR5, PARVA, DLL4, PHACTR3, TMEM18, TP53I11, TRIM29, CLDN1, TSKS, PLEKHA7, NRXN3, PHLDA2, CDH11, HS6ST1, LY6E, DCDC2B, MOB2, ALPP, IFITM3, LCK, RRM2,
RSAD2, NAALAD2, TOX4, SEC14L4, NUP62CL, HEXIM1, SPIDR, VWA5A, GAS2, ITGB1BP1, DGKG, TPTE, SELENBP1, PGM5, EFR3B, MAGEA3, CT45A10, DKKL1, SLC25A22, C11orf58, AP2M1, BEX2, HRAS, ANO5, EPHB3,
RASSF7, LAMP3, ARHGAP45, FAM153A, KLHL29, SLC52A3, HSPB8, NAP1L3, SORL1, F2RL2, DNAJC5B, TMEM98, MDFI, DOCK3, BRSK2, GCHFR, ADAMTSL4, ANO3, PSMA1, IFITM2, RASL11A, NTNG2, NKX2-5, SCARA3, NCBP2AS2,
KCNC4, POLR2L, BEX5, ZNF558, LY6D, SUSD2, ARHGEF16, NEURL1, TMX4, DAAM2, PRDM9, CD44, SLC44A2, CDH19, ACTRT3, RIC3, MARVELD1, RPS13, STXBP6, SLCO3A1, RPS6KA6, AGAP2, UXS1, PKDCC, PPP1R16A,
ENO1, GPRC5C, FXN, CPSF3, ADM, VSTM5, RRP8, ZSCAN18, IAH1, GOLT1A, PCDHA12, SDC4, EIF4A2, MAGED1, KANK1, MISP, TSPAN4, XAGE2, PICK1, FAM234A, BCHE, POLR2H, NMNAT2, IFNLR1, NAP1L2,
RHOG, RORA, RPL22, C1orf167, TMEM47, INTS6L, BMP4, LXN, GPC4, SH2D3A, KISS1, PSMD13, HTR2C, RPL35A, NCF2, FBLN5, C7orf33, LAPTM4A, ACOXL, CD151, RPLP2, GCH1, PYM1, GLUL, PKP3,
IFITM1, CAVIN3, HS3ST3B1, ANKRD36C, HS1BP3, IL18, RTN4R, ZNF215, EIPR1, FAM117A, TPD52L1, MAGED4, KRT4, LRRTM4, SAGE1, ATF7IP2, PARL, CADM1, LUZP2, TSSC4, B4GALNT4, SERINC2, MAGEA11, CLEC11A, TTC9,
CLSTN1, CD59, TMEM9B, TUBB4A, SYK, TTPA, EIF3M, PCDHB10, RAPGEF3, TSPAN33, CD81, SAAL1, SLCO5A1, RAB3D, TRIM21, FYRD1, HS6ST2, IGF2BP2, AXIN1, PNPLA2, TOLLIP, LANCL3, SUN3, ZNF195, RNASEH1,
DMKN, CSF2RA, INHBB, RADX, GTF2H1, KLHL13, SLITRK1, CCL2, FSTL1, PLCB2, CT45A1, MUC15, RPS7, USP18, RHOD, PCDHB6, ARSD, DENND3, DEAF1, ASS1, B3GNT3, TIMM10B, BRD2, EPS8L2, ESRP2,
IRF7, KCTD17, SEMA3G, ARHGEF5, DMRT2, SLC47A1, SLAMF7, LLGL2, BET1L, FANCF, LRRC3, SNTG2, LRRK1, CLU, H1-10, TNN, TMC5, DEPDC7, SPTLC2, RIC8A, FRMPD3, AKIP1, ACTL6A, GABRG3, ARMH1,
CNTNAP4, PTPRQ, ILK, MRPL47, MPZL3, SNW1, MPZL2, TNK1, IL10RA, MOCS1, CTNND2, CSTF3, CHID1, TSG101, MATN2, DOK4, ALS2CL, C8orf82, HMGN5, DDIT4L, GPRC5A, UBE4B, CYB5R2, LVRN, CTAG2,
SQOR, STING1, LDAH, PIWIL1, KCNAB2, CPA6, ADAMTS1, NAT10, PIK3AP1, BANK1, PHRF1, AP2A2, NDUFAB1, MRPL23, DRAM1, SVIP, RNF144A, GALNT5, COBL, SYT9, CMPK2, SMPD1, C4BPB, SESN3, TRIM3,
LRATD1, SH3YL1, EIF4G1, TRAPPC12, SPANXD, SF3B6, MAGEF1, TRIM68, RIPOR3, ENTPD1, PELI2, DFFA, FZD4, CPPED1, IL13RA2, TNFSF18, MYO1D, RRM1, FCHO1, KCNK15, SEMA5A, MRPL17, LY6K, BCAS4, DAPK1,
NYNRIN, SMPD3, PPME1, SHROOM3, RIMBP2, XK, CD55, STK33, TMEM260, VEGFC, GLO1, PYGL, GRAMD1B, RBM20, GALP, WDR77, DNAJC19, CTAG1A, SGSM1, INAVA, TSPYL5, PPFIBP2, UBC, CHRDL1, ZNF287,
KIF16B, DDX1, PCDHB8, CD33, ACTG1, FHIT, EIF2B2, NRROS, GATD1, ATP10A, AK5, RASSF9, RGMA, WNT5A, MAPK11, SLC15A3, AMOT, SACK1H, FAM50B, ARFIP2, VSTM1, ERC2, KCNK5, DOCK8, NPIPA3,
NLRP2, CD79B, RCN1, GGH, LRP3, RTL5, ARSL, SMCO4, EIF3F, RELN, PCDHB14, FBXL7, ARL14EP, PPP3CA, BEND3, ADI1, NAP1L4, PLCB1, EPB41L3, TMC6, ALG3, NCBP2, SEL1L3, MAGEB2, ZNF410,
CARS1, IRX1, SGIP1
